Gene set: thioproperazine-6265
Species: Homo sapiens
Database: Harmonizome dataset CMAP Signatures of Differentially Expressed Genes for Small Molecules
Set type: small molecule perturbation
Association: gene-small molecule associations by differential expression of gene following small molecule perturbation
Measurement: gene expression by microarray

Increased expression (100):
ADGRG2, AGFG2, AIPL1, AKR1C2, ALDH3B1, ALDH7A1, AMT, APBB2, BAZ1B, BFSP1, CASP9, CCNG2, CD22, CD52, CDKAL1, CFLAR, CHKB, COL6A1, CTAGE9, DCN, DNAJB4, DSC3, DUSP4, EDEM3, EHMT2,
EMID1, ERG28, EXPH5, FAM169A, FBXO11, FGF5, FPR1, GALNT12, GCNT1, GNAS, HCFC1, HLCS, ICAM1, IGKC, INHBA, INPP4A, INSIG1, KCNA5, KCNJ3, KIF13B, MCF2L, MECP2, MID1, MTSS2, MXD3,
MXRA8, NEAT1, NME5, OASL, PAQR6, PAX2, PCNX1, PGAP3, PHLDB1, PIK3R2, PIP4K2B, PLA2G3, PLCL2, PLD1, POLR2J4, PPT2, PTPRS, RCAN1, RIN2, RNF216, ROM1, RRBP1, SBNO2, SCAI, SCG2,
SCN1B, SEMA3B, SFTPC, SLC44A1, SLC7A11, SMAD3, STAG3L4, STX2, SYBU, TBC1D5, TET3, TIMM17A, TMEM53, TRAK1, TSPAN9, UBOX5, VAMP5, WFDC2, WNT2B, XIAP, ZBTB39, ZNF165, ZNF573, ZNF710, ZXDB

Decreased expression (98):
- ETAA1 (ETAA1 activator of ATR kinase)
- GSTM2 (glutathione S-transferase mu 2)
- RSF1 (remodeling and spacing factor 1)
- C6orf47 (chromosome 6 open reading frame 47)
- H3C8 (H3 clustered histone 8)
- USP36 (ubiquitin specific peptidase 36)
- BNIP2 (BCL2 interacting protein 2)
- ORAI3 (ORAI calcium release-activated calcium modulator 3)
- FAM184A (family with sequence similarity 184 member A)
- ANXA2P3 (annexin A2 pseudogene 3)
- MBIP (MAP3K12 binding inhibitory protein 1)
- PARD6A (par-6 family cell polarity regulator alpha)
- SDF2 (stromal cell derived factor 2)
- TGDS (TDP-glucose 4,6-dehydratase)
- QTRT1 (queuine tRNA-ribosyltransferase catalytic subunit 1)
- P2RX5 (purinergic receptor P2X 5)
- FOCAD (focadhesin)
- JUNB (JunB proto-oncogene, AP-1 transcription factor subunit)
- ABCC4 (ATP binding cassette subfamily C member 4 (PEL blood group))
- FAM86C1P (family with sequence similarity 86 member C1, pseudogene)
- OSMR (oncostatin M receptor)
- DDX6 (DEAD-box helicase 6)
- COL9A2 (collagen type IX alpha 2 chain)
- XRCC2 (X-ray repair cross complementing 2)
- NEK11 (NIMA related kinase 11)
- HSD17B1 (hydroxysteroid 17-beta dehydrogenase 1)
- CCNT1 (cyclin T1)
- KLC2 (kinesin light chain 2)
- POTEKP (POTE ankyrin domain family member K, pseudogene)
- PYCR3 (pyrroline-5-carboxylate reductase 3)
- XAB2 (XPA binding protein 2)
- PHF21A (PHD finger protein 21A)
- MTERF1 (mitochondrial transcription termination factor 1)
- PRRG2 (proline rich and Gla domain 2)
- CEP85 (centrosomal protein 85)
- DOCK1 (dedicator of cytokinesis 1)
- KIF20B (kinesin family member 20B)
- DCAF10 (DDB1 and CUL4 associated factor 10)
- ANKRA2 (ankyrin repeat family A member 2)
- ZNF141 (zinc finger protein 141)
- PADI1 (peptidyl arginine deiminase 1)
- LYPD1 (LY6/PLAUR domain containing 1)
- MED15 (mediator complex subunit 15)
- EIF2AK2 (eukaryotic translation initiation factor 2 alpha kinase 2)
- GFOD1 (Gfo/Idh/MocA-like oxidoreductase domain containing 1)
- ATP7B (ATPase copper transporting beta)
- R3HCC1L (R3H domain and coiled-coil containing 1 like)
- GNB1L (G protein subunit beta 1 like)
- SMA4
- CHST11 (carbohydrate sulfotransferase 11)
- ZNF480 (zinc finger protein 480)
- ZNF552 (zinc finger protein 552)
- TMEM115 (transmembrane protein 115)
- TRAF6 (TNF receptor associated factor 6)
- SGPP1 (sphingosine-1-phosphate phosphatase 1)
- MAPKBP1 (mitogen-activated protein kinase binding protein 1)
- NCAM2 (neural cell adhesion molecule 2)
- GYS1 (glycogen synthase 1)
- PEX26 (peroxisomal biogenesis factor 26)
- MBTD1 (mbt domain containing 1)
- CEP131 (centrosomal protein 131)
- IL17RA (interleukin 17 receptor A)
- SYCP2 (synaptonemal complex protein 2)
- DECR2 (2,4-dienoyl-CoA reductase 2)
- MIS18BP1 (MIS18 binding protein 1)
- HCFC2 (host cell factor C2)
- CEP170B (centrosomal protein 170B)
- ASB7 (ankyrin repeat and SOCS box containing 7)
- OLFML3 (olfactomedin like 3)
- SLC16A2 (solute carrier family 16 member 2)
- SRBD1 (S1 RNA binding domain 1)
- ASPHD1 (aspartate beta-hydroxylase domain containing 1)
- RAMP1 (receptor activity modifying protein 1)
- RBL1 (RB transcriptional corepressor like 1)
- SLC9A1 (solute carrier family 9 member A1)
- STK25 (serine/threonine kinase 25)
- GNG4 (G protein subunit gamma 4)
- SFT2D2 (SFT2 domain containing 2)
- SND1-IT1 (SND1 intronic transcript 1)
- DDX31 (DEAD-box helicase 31)
- ZNF787 (zinc finger protein 787)
- MITF (melanocyte inducing transcription factor)
- PECR (peroxisomal trans-2-enoyl-CoA reductase)
- ATAD5 (ATPase family AAA domain containing 5)
- H2AC11 (H2A clustered histone 11)
- ZBTB38 (zinc finger and BTB domain containing 38)
- CIAO3 (cytosolic iron-sulfur assembly component 3)
- ZNF669 (zinc finger protein 669)
- FAAP24 (FA core complex associated protein 24)
- PLAC8 (placenta associated 8)
- MED24 (mediator complex subunit 24)
- L2HGDH (L-2-hydroxyglutarate dehydrogenase)
- TPST1 (tyrosylprotein sulfotransferase 1)
- CDKL3 (cyclin dependent kinase like 3)
- PMM1 (phosphomannomutase 1)
- TRIM25 (tripartite motif containing 25)
- VGF (VGF nerve growth factor inducible)
- THNSL1 (threonine synthase like 1)
